# Mifepristone_SW 900

Organism: Homo sapiens
Source: Harmonizome dataset Tahoe Therapeutics Tahoe 100M Perturbation Atlas
Set type: drug perturbation
Association: gene-drug perturbation associations by differential expression of gene following drug perturbation
Measurement: gene expression by RNA-seq

Mifepristone perturbation in SW 900 cell line (Tahoe Therapeutics)

Increased expression (100):
ASPH, PLIN2, ABCA1, MYH9, NAMPT, HIF1A, EXT1, AHR, CENPF, MAP4K4, FNDC3B, DST, PTGS2, FN1, SPTBN1, PLOD2, UBR5, CANX, ITGA2, OSMR, AHNAK, ZC3H11A, NRP1, NPM1, TPR,
PTK2, PRELID2, VCL, CLTC, DYNC1H1, TXNIP, CD109, TMEM156, RUNX2, OGA, HNRNPA2B1, MACF1, LIFR, IL6ST, UBR4, TBC1D8, BIRC6, TM9SF3, SPRED2, LCORL, RAD21, WDR26, SEC23A, YWHAZ, HUWE1,
GLIS3, CDH11, NEK7, ZFAND3, ATP2B4, ERRFI1, SFTPA2, RB1CC1, NPC1, NRIP1, CDC42BPA, EPS8, ZC3HAV1, NPAS2, SMAD3, FNDC3A, USP34, ARHGAP35, ASAP1, SQSTM1, LTBP1, USP9X, ITGB1, HIPK2, ACTN4,
GPCPD1, GFPT1, APP, PTPN14, CAB39, THBS1, ANLN, RBMS1, HS2ST1, ATXN1, SMYD3, AFDN, CDC73, SUCO, FLNA, ZNF292, MAP1B, CD44, CEP350, KLHL5, ADAM17, XPO1, PLEKHA5, MKI67, LCOR

Decreased expression (100):
- PTMA (prothymosin alpha)
- MT2A (metallothionein 2A)
- TMSB10 (thymosin beta 10)
- FTL (ferritin light chain)
- RPL37A (ribosomal protein L37a)
- NDRG1 (N-myc downstream regulated 1)
- RPS12 (ribosomal protein S12)
- B2M (beta-2-microglobulin)
- S100A6 (S100 calcium binding protein A6)
- RPL35A (ribosomal protein L35a)
- RPS19 (ribosomal protein S19)
- IFI27 (interferon alpha inducible protein 27)
- HSP90B1 (heat shock protein 90 beta family member 1)
- RPS3 (ribosomal protein S3)
- RPS6 (ribosomal protein S6)
- GAPDH (glyceraldehyde-3-phosphate dehydrogenase)
- RPL31 (ribosomal protein L31)
- RPL26 (ribosomal protein L26)
- RPS8 (ribosomal protein S8)
- HLA-B (major histocompatibility complex, class I, B)
- RPLP1 (ribosomal protein lateral stalk subunit P1)
- RPL9 (ribosomal protein L9)
- RPS27 (ribosomal protein S27)
- VIM (vimentin)
- NRG1 (neuregulin 1)
- RPL37 (ribosomal protein L37)
- RPL36 (ribosomal protein L36)
- RPL12 (ribosomal protein L12)
- RPL23 (ribosomal protein L23)
- HMGA2 (high mobility group AT-hook 2)
- RPS27A (ribosomal protein S27a)
- TMEM165 (transmembrane protein 165)
- RPS29 (ribosomal protein S29)
- RPL19 (ribosomal protein L19)
- MRPS6 (mitochondrial ribosomal protein S6)
- CYP1B1 (cytochrome P450 family 1 subfamily B member 1)
- RACK1 (receptor for activated C kinase 1)
- RPL18 (ribosomal protein L18)
- P4HB (prolyl 4-hydroxylase subunit beta)
- S100A9 (S100 calcium binding protein A9)
- HMGA1 (high mobility group AT-hook 1)
- LMNA (lamin A/C)
- RPL34 (ribosomal protein L34)
- HLA-A (major histocompatibility complex, class I, A)
- ZFP36L1 (ZFP36 like 1 zinc finger CCCH-type)
- RPS17 (ribosomal protein S17)
- HSP90AA1 (heat shock protein 90 alpha family class A member 1)
- RPS20 (ribosomal protein S20)
- RPS21 (ribosomal protein S21)
- RPL30 (ribosomal protein L30)
- ENO2 (enolase 2)
- TMSB4X (thymosin beta 4 X-linked)
- IFI6 (interferon alpha inducible protein 6)
- GNAS (GNAS complex locus)
- PKM (pyruvate kinase M1/2)
- ITGA1 (integrin subunit alpha 1)
- UQCRB (ubiquinol-cytochrome c reductase binding protein)
- RPL36AL (ribosomal protein L36a like)
- TPT1 (tumor protein, translationally-controlled 1)
- RPL35 (ribosomal protein L35)
- RPL28 (ribosomal protein L28)
- RPL11 (ribosomal protein L11)
- EIF1 (eukaryotic translation initiation factor 1)
- ACTG1 (actin gamma 1)
- RPS16 (ribosomal protein S16)
- TIMP1 (TIMP metallopeptidase inhibitor 1)
- COX4I1 (cytochrome c oxidase subunit 4I1)
- RPL5 (ribosomal protein L5)
- SLC25A37 (solute carrier family 25 member 37)
- SOX4 (SRY-box transcription factor 4)
- RPS14 (ribosomal protein S14)
- PFN1 (profilin 1)
- IFITM3 (interferon induced transmembrane protein 3)
- CXCL8 (C-X-C motif chemokine ligand 8)
- CST3 (cystatin C)
- EIF5B (eukaryotic translation initiation factor 5B)
- RPL7 (ribosomal protein L7)
- RPLP2 (ribosomal protein lateral stalk subunit P2)
- SEC61G (SEC61 translocon subunit gamma)
- IGFBP3 (insulin like growth factor binding protein 3)
- ATP5F1E (ATP synthase F1 subunit epsilon)
- TOMM7 (translocase of outer mitochondrial membrane 7)
- RPL38 (ribosomal protein L38)
- RPS25 (ribosomal protein S25)
- RPS23 (ribosomal protein S23)
- SERPINE2 (serpin family E member 2)
- COXFA4 (cytochrome c oxidase associated subunit FA4)
- TFPI2 (tissue factor pathway inhibitor 2)
- POTEF (POTE ankyrin domain family member F)
- IFITM1 (interferon induced transmembrane protein 1)
- RPS13 (ribosomal protein S13)
- MARCKS (myristoylated alanine rich protein kinase C substrate)
- FOSB (FosB proto-oncogene, AP-1 transcription factor subunit)
- LGALS1 (galectin 1)
- RPS24 (ribosomal protein S24)
- STC2 (stanniocalcin 2)
- IL6 (interleukin 6)
- SLC5A3 (solute carrier family 5 member 3)
- EGR1 (early growth response 1)
- CADM1 (cell adhesion molecule 1)
